# GSE101112 6 V 4 J147 MOUSE

Organism: Mus musculus
Source: Enrichr library RummaGEO DrugPerturbations 2025
Set type: genes differentially expressed after treatment with a drug or compound
Resource: https://rummageo.com/

Down-regulated or lower (1289):
4833439L19Rik, Abce1, Abcf2, Abhd6, Abracl, Aco1, Actb, Actr3, Actr3b, Acvr1, Adgrf1, Adi1, Adipor1, Afg1l, Ahi1, Ahsa1, Ajap1, Ak4, Ak5, Ak6, Akap14, Akap7, Akirin1, Akirin2, Akr7a5,
Akt1s1, Aktip, Aldoa, Alg3, Alg5, Alpk2, Amn1, Anapc16, Anapc7, Ankmy2, Ankra2, Ankrd13c, Ankrd29, Ankrd39, Ankrd40, Anp32a, Anxa6, Ap2m1, Ap3s1, Apoo, Araf, Arcn1, Arf1, Arf4, Arhgdig,
Arhgef25, Arl1, Arl15, Arl2bp, Arl6, Arl6ip5, Arl8a, Arl8b, Arln, Armc5, Arpc2, Arpc4, Arpc5, Arrb2, Asb8, Asph, Atf4, Atg5, Atn1, Atp1b2, Atp1b3, Atp5f1b, Atp5f1c, Atp5if1, Atp5mf,
Atp5mg, Atp5pb, Atp5po, Atp6ap1, Atp6v0a1, Atp6v1d, Atp6v1g1, Atp6v1g2, Atpaf2, Atxn10, Azgp1, Azin2, B3galt2, Bag1, Bak1, Basp1, Bbip1, Bcl11b, Bcl6b, Bcl7b, Bdnf, Becn1, Bex3, Bex4, Bfsp2,
Bloc1s1, Bmal1, Bmerb1, Bms1, Bnip3l, Borcs8, Brd2, Brd7, Brms1l, Btbd1, Bzw2, Ca4, Cabp7, Hpca, Cacnb3, Cacng7, Cacybp, Cage1, Calcoco1, Calm1, Calm2, Calm3, Calr, Camk2b, Camkmt,
Canx, Cap2, Capns1, Capza2, Capzb, Carnmt1, Cars1, Casc3, Casq2, Cbs, Cbx3, Ccdc112, Ccdc14, Ccdc149, Ccdc190, Ccdc28a, Ccdc38, Ccdc77, Ccdc81, Ccl25, Ccnc, Ccnd1, Ccni, Ccpg1, Cct2,
Cct5, Cct6a, Cd24a, Cd81, Cdadc1, Cdc42, Cdc5l, Cdh9, Cdk2ap2, Cdk5, Cdkal1, Cdkn1b, Cdnf, Celf4, Celf6, Cep19, Cetn3, Cfap300, Cfap36, Cfap58, Cfap95, Cfdp1, Chchd1, Chek1, Chgb,
Chmp1b, Chmp2b, Chmp3, Chmp4b, Chmp5, Chn1, Chordc1, Chrac1, Chrna1, Cib3, Cisd2, Cldn5, Clstn2, Cltb, Cmc1, Cmc2, Cmpk1, Cnep1r1, Cnih1, Cnih2, Cnot2, Cnot7, Cnrip1, Coa4, Cog6,
Cog8, Commd3, Comt, Coprs, Cops2, Cops3, Cops4, Coq10a, Coq8a, Coq9, Coro2b, Cox16, Cox6b1, Cox7a2, Cox7b, Cox8a, Cpe, Cpne2, Cpne6, Cpsf3, Crcp, Creg1, Crem, Crlf1, Crls1,
Crmp1, Csf3r, Csnk1d, Csnk2a2, Cstf1, Cstf3, Cstpp1, Scp2, Ctsa, Ctsb, Ctxn2, Cwc15, Cwc22, Cxxc5, Cyb561d1, Cyb5a, Czib, Dand5, Dazap2, Dbi, Dbn1, Dcaf6, Dcph1, Dcps, Dctn2,
Dctn5, Dctn6, Ddost, Ddx1, Ddx25, Ddx41, Ddx43, Ddx50, Dek, Derl3, Dexi, Dhrs11, Dis3l, Dkk2, Dlat, Dap3, Dlx1, Dmac2l, Dnaja1, Dnaja2, Dnaja4, Dnajb11, Dnajb12, Dnajb4, Dnajb6,
Dnajc7, Dnajc8, Dnajc9, Dnttip1, Doc2b, Dpy30, Dstn, Dtnb, Dusp23, Dync1i2, Dynll1, Dynlrb1, Dynlt3, E2f5, Eapp, Ebna1bp2, Edf1, Eed, Eef1a1, Eef1b2, Eef1g, Eefsec, Efcab10, Efcab3, Egflam,
Ei24, Eid1, Eif2a, Eif2b2, Eif2b5, Eif2s1, Eif2s2, Eif3e, Eif3f, Eif3g, Eif4b, Eif4e, Eif5a, Elp6, Emc2, Emc3, Emc7, Emx2, Ensa, Entpd3, Entr1, Epn1, Erg28, Ergic2, Erp44,
Esf1, Etf1, Ewsr1, Exoc6, Exosc3, Faah, Fabp7, Fam107a, Fam120b, Fam124b, Fam133b, Fam174a, Fam216a, Fam241a, Fam32a, Fam72a, Fam89b, Fbxl14, Fbxo27, Fbxo45, Fbxo7, Fcf1, Fdx1, Fgf1, Fgf13,
Fgf9, Fgfrl1, Fhl1, Fkbp1a, Fkbp1b, Fkbp3, Fkbp4, Fmo1, Foxg1, Fra10ac1, Frg1, Frmd3, Frzb, Fth1, Fut8, Fxyd2, Rufy3, Fyn, Gabarap, Gabpb1, Gabra5, Galnt11, Galnt9, Gapdh, Garin1a,
Gas2l1, Gca, Gcg, Gcsh, Gdi1, Gdi2, Get3, Ggnbp2, Gins2, Gins3, Gkap1, Glrx3, Glul, Cycs, Gm2a, Gnas, Gnaz, Gnb1, Gnpat, Golph3, Gorasp2, Gosr2, Gpbp1, Gpm6a, Gpn3,
Gpr27, Gpr84, Gpr85, Grb2, Grem1, Grik4, Grina, Gripap1, Grsf1, Gsk3a, Gtf2h4, Gtf2h5, Gtpbp8, Gsr, H3-3A, H3c13, H6pd, Hacd3, Hat1, Haus1, Haus7, Hdac2, Hddc2, Hdgf, Herc4,
Herpud1, Hexim1, Hibadh, Higd1a, Hikeshi, Hint1, Hmgb1, Hmgn3, Hmgn5, Hnrnpa2b1, Hnrnpa3, Hnrnpab, Hnrnpc, Hnrnpd, Hnrnpf, Hnrnph2, Hnrnpk, Hnrnpm, Homer1, Hprt1, Hs3st4, Hscb, Hsd17b8, Hsdl2, Hsp90aa1,
Hsp90ab1, Hsp90b1, Hspa5, Hspa8, Hspa9, Hsph1, Htr3a, Htra1, Hypk, Id2, Idh3a, Idh3b, Idnk, Ift74, Iftap, Igbp1, Igfbp3, Igfbp4, Ik, Ikzf3, Ilrun, Immt, Impa1, Ina, Ing4,
Insig2, Ints13, Ipo9, Isca1, Isca2, Itgb1bp1, Itm2b, Itm2c, Jph4, Jund, Kars1, Kat2a, Kat8, Kcmf1, Kcnab2, Kcnip2, Kcnu1, Kctd4, Kdelr1, Kdg4, Khdc4, Khdrbs3, KIAA1755, KIAA2012, Kifbp,
Klf1, Klhl2, Klrg1, Krr1, Lamp1, Lamtor5, Larp7, Lca5l, Leo1, Lgi1, Lhx2, Lipg, Lix1, Lmcd1, Lmo1, Lmo2, Lmo3, Lmo4, Lonp2, Lpl, Sap25, Lrpap1, Lrrc51, Lrrc57, Lrrfip1,
Lrrn2, Lrrn3, Lrrtm1, Lsm12, Lsm14b, Lsm6, Lsm7, Lsp1, Ltv1, Luc7l3, Lyn, Lyrm4, Lzts3, M1ap, M6pr, Macrod1, Maip1, Mak16, Manf, Map1lc3b, Mapk8ip1, Mapkap1, Marchf5, Mark3, Mas1,
Max, Maz, Mbd2, Mbd3, Mcee, Mcts1, Mcu, Med11, Med31, Med7, Med8, Megf11, Mesd, Metap2, Mettl16, Mettl17, Mettl23, Mgll, Mims2, Mindy3, Minpp1, Mis12, Mllt11, Mmaa, Mmd,
Mmel1, Mmp17, Mob4, Mogat1, Mok, Morf4l1, Morf4l2, Mpc1, Mpdu1, Pfn2, Mplkip, Mpv17l, Mras, Mrln, Mrpl10, Mrpl11, Mrpl19, Mrpl30, Mrpl33, Mrpl38, Mrpl40, Mrpl45, Mrpl47, Mrpl50, Mrpl57,
Mrps15, Mrps27, Mrps33, Mrps6, Msra, Msrb2, Mta1, Mtch2, Mtfr1l, Mtrfr, Muc3a, Muc6, Mutyh, Myb, Myef2, Myl12b, Myl6, Myo5b, N4bp2l1, Naaa, Nab1, Nabp1, Nabp2, Nalf1, Nanos3,
Nanp, Nap1l1, Nap1l4, Napa, Ncoa5, Ndfip2, Ndrg3, Ndufa10, Ndufa12, Ndufa2, Ndufa5, Ndufa6, Ndufa7, Ndufa8, Ndufaf2, Ndufb2, Ndufb8, Ndufs6, Ndufv2, Ndufv3, Nedd8, Nefh, Neurod1, Neurod6, Nfkbie,
Ngf, Nipsnap1, Nkiras1, Nmd3, Nme7, Noc2l, Nolc1, Nono, Nop10, Npepps, Nphs1, Nprl2, Nptn, Nptx2, Nptxr, Npy1r, Nr2f1, Nr2f2, Nr4a3, Sf1, Nrgn, Nrn1, Nsa2, Nsg2, Nsmce3,
Nsmf, Nsun7, Nt5c, Nt5c3, Nt5m, Ntaq1, Nudt19, Nudt21, Nudt4, Nudt5, Nudt6, Nufip1, Nup85, Nup88, Nxf1, Nxt2, Oard1, Oaz1, Oaz2, Odr4, Ogdh, Ogfrl1, Olfm1, Olig2, Opa3,
Orc4, Orc5, Ostf1, Ostn, Otud5, Otulin, P2ry12, P2ry13, P4ha1, Pa2g4, Pabir1, Pabpc1, Pabpc1l, Paip2, Pak1ip1, Panx2, Papola, Park7, Parl, Parp2, Parp6, Pbk, Pcbp2, Pcdhgc4, Pcnp,
Pcsk5, Pdap1, Pdcd10, Pdcd5, Pdcd6, Pde9a, Pdha1, Pdia3, Pdia6, Pdk2, Pea15a, Pex11a, Pex13, Pfdn1, Pfdn5, Pfn1, Pgam1, Pgrmc1, Pgrmc2, Phactr3, Phax, Phyh, Phyhip, Phyhipl, Pigq,
Pigx, Pin4, Pinx1, Pitpnb, Piwil2, Pkia, Pkp4, Plekha3, Plppr2, Plrg1, Pmpca, Pmpcb, Pnn, Pno1, Pnrc1, Pnrc2, Poglut1, Polb, Poldip2, Poli, Polr1d, Polr1h, Polr2j, Polr2m, Polr3g,
Pomp, Popdc3, Pou2f3, Pou3f3, Ppa2, Ppia, Ppib, Ppic, Ppih, Ppp1ca, Ppp1cb, Ppp1r11, Ppp1r2, Ppp1r21, Ppp1r9b, Ppp2ca, Ppp2cb, Ppp2r2a, Ppp2r2c, Ppp2r2d, Ppp2r5a, Ppp2r5c, Ppp3ca, Ppp3r1, Ppp4c,
Pqbp1, Praf2, Prelid1, Prelid3b, Prkag2, Prkar1a, Prkra, Prnp, Prr16, Prrt1, Prrt2, Cap1, Prune1, Prxl2a, Psca, Psd, Psip1, Psmb6, Psmc6, Psmd10, Psmd11, Psmd12, Psmd14, Psmd4, Psmd7,
Psmd8, Psmd9, Psme3ip1, Psph, Ptdss1, Pter, Ptma, Ptp4a2, Ptpn2, Ptpra, Pts, Pttg1, Pyurf, Qrich1, Rab11a, Rab11b, Rab13, Rab1a, Rab27a, Rab28, Rab2a, Rab33b, Rab3ip, Rab4b, Rab7,
Rabepk, Rabif, Rac1, Radx, Rai2, Rala, Ramac, Ranbp1, Rap1b, Rap2c, Rars1, Rasal3, Rasd1, Rasgef1a, Rasgrf1, Rasl10a, Rasl10b, Rbbp6, Rbbp7, Rbfox3, Rbis, Rbm14, Rbm22, Rbm44, Rbm6,
Reep5, Rem2, Reps1, Rerg, Retn, Retreg2, Rexo2, Rexo4, Rfc3, Rgcc, Rgn, Rgs7, Rheb, Rhoa, Rimklb, Cck, Rmnd5b, Rnase1, Rnf112, Rnf128, Rnf149, Rnf166, Rnf182, Rnf216, Rnf32,
Rnf34, Rnf7, Rp9, Rpe, Rpl11, Rpl15, Rpl17, Rpl18a, Rpl21, Rpl22l1, Rpl27a, Rpl28, Rpl30, Rpl32, Rpl39, Rpl4, Rpl5, Rpl7, Rpl7a, Rpn1, Rpp30, Rps15a, Rps16, Rps23, Rps24,
Rps25, Rps26, Rps27a, Rps27l, Rps28, Rps3a1, Rps7, Rps8, Rraga, Rsrc1, Rsrc2, Rtca, Rtf2, Rtn1, Rtn3, Rtn4r, Rtraf, Rufy1, Rwdd1, Rwdd3, Rxylt1, Ryk, S100a4, Sap18, Sap30l,
Sarnp, Sart3, Sccpdh, Scg2, Scg5, Scoc, Scrg1, Scyl1, Sdcbp, Sdccag8, Sdf2l1, Sdhaf1, Sdhd, Sebox, Sec22a, Sec31a, Sec62, Selenof, Selenok, Selenot, Sem1, Septin3, Serbp1, Serinc1, Sertm1,
Set, Aig1, Wbp4, Sf3a1, Sf3b4, Sf3b6, Sfr1, Sftpb, Sgf29, Sh3bgrl3, Shc4, Shtn1, SIAH1, Sirt2, Skida1, Skp1, Slc1a3, Slc25a18, Slc25a23, Slc25a39, Slc25a46, Slc25a5, Slc26a4, Slc30a2, Slc30a5,
Slc35a4, Slc35b1, Sltm, Slu7, Smap2, Smarca2, Smarce1, Smc1a, Smim10l1, Smim14, Smim17, Smoc2, Sms, Smu1, Snap25, Snap47, Snca, Sncaip, Snf8, Snn, Snrnp25, Snrnp27, Snrpa, Snrpa1, Snrpb,
Snrpb2, Snrpd3, Snrpf, Snrpn, Snu13, Snw1, Snx10, Snx2, Snx24, Snx3, Snx7, Sowaha, Sox2, Sparcl1, Spcs2, Spdl1, Spg21, Spink8, Spmip6, Spon1, Sprn, Spry4, Spryd4, Srbd1, Add1,
Srp14, Srp19, Srp9, Srpk1, Srrt, Srsf10, Srsf2, Srsf5, Ssb, Ssbp3, Ssr3, Ssrp1, Sstr3, St13, St3gal1, St6galnac5, Stard7, Steep1, Stim2, Stip1, Stk16, Stk32b, Stmn2, Stmnd1, Strap,
Strip1, Sub1, Suclg1, Suds3, Sumo1, Sumo2, Swi5, Swsap1, Syap1, Sybu, Syn1, Syp, Sypl2, Syt17, Tac2, Tacc2, Taf10, Taf13, Taf1b, Tafa5, Tagap, Tank, Taok3, Tax1bp1, Tbca,
Tbrg1, Tcea1, Tceal1, Tceal8, Tceal9, Me1, Tcp1, Tdp2, Tent2, Terf1, Terf2ip, Tesc, Tfam, Tfdp1, Tfg, Thoc7, Thpo, Thra, Thumpd1, Thyn1, Tigar, Tigd2, Timm22, Timm8a1, Timmdc1,
Tiprl, Tle4, Tle5, Tlk2, Tma7, Tmcc2, Tmed2, Tmed4, Tmeff2, Tmem11, Tmem126a, Tmem134, Tmem144, Tmem167b, Tmem184c, Tmem185a, Tmem218, Tmem222, Tmem243, Tmem38a, Tmem42, Tmem81, Tmem9, Tmem9b, Tmsb4x,
Tmub2, Tnfrsf10b, Tomm34, Tomm70a, Tor2a, Tox4, Tpd52, Tpgs2, Tpi1, Tpm1, Tpm3, Tprg1l, Tprkb, Tra2a, Traip, Trappc1, Trappc2l, Trappc6b, Trex1, Trim62, Trip6, Trmt6, Trp53rkb, Trpc6, Trpt1,
Tsen34, Tsg101, Tspan13, Tspan15, Ttc1, Ttc33, Ttyh1, Tubb4a, Tubg1, Twf1, Txndc12, Txndc9, Txnl4b, U2af1l4, Ubac2, Ube2b, Ube2d2a, Ube2d3, Ube2e2, Ube2l3, Ube2m, Ube2n, Ube2ql1, Ube2v1, Ube2w,
Ubl3, Ubl7, Ublcp1, Ubp1, Ubxn4, Ubxn8, Uchl3, Ucn, Ucp3, Ufm1, Ugp2, Uimc1, Upf3b, Uqcrb, Uqcrq, Usf2, Usp10, Usp11, Usp14, Utp14a, Utp3, Uxs1, Vamp2, Vamp3, Vamp4,
Vbp1, Vcf1, Vcp, Vdac1, Vmac, Vmo1, Vmp1, Vps25, Vps41, Vps53, Vta1, Wbp11, Wdr1, Wdr25, Wdr45b, Wdr53, Wdr75, Wnt7a, Wt1, Wtap, Wwc1, Xbp1, Xkr6, Xrcc4, Xtbd1,
Yaf2, Yars1, Ybx1, Yeats4, Yipf5, Ypel1, Ypel3, Ythdf1, Ywhab, Ywhae, Ywhah, Ywhaq, Ywhaz, Zbtb35, Zc3h14, Zc3h15, Zcwpw1, Zdhhc14, Zdhhc2, Zfand5, Zfand6, Zfp1, Zfp143, Zfp385b, Zfp422,
Zfp511, Zfp513, Zfp523, Zfp57, Zfp583, Zfp639, Zfpm1, Zmat2, Zmynd11, ZNF444, Znhit1, Zpr1, Zrsr2, Zw10

Study: GSE101112
